# Cell-essential genes in JM8.F6

Organism: Mus musculus
Source: BioGRID ORCS
Library: Mouse improved genome-wide library v2 (CRISPRn, knockout, Cas9)
Format: Pool, negative selection
Genes scored: 18424
Analysis: MaGeCK
Hit criterion: Score.2 (FDR) < 0.1
Study: Tzelepis K (2016), PMID 27760321

Depleted genes were identified at a cutoff of FDR 10% (FDR < 0.1).

Hits (1680):
Ddb1 Ears2 Fau Imp3 Eef2 Dhx37 Pold1 Rrs1 Ints7 Gpn2 Atad3a Pdcd2l Mrps12 Cars2 Sall4 Romo1 Dut Polr1b Srsf2 Polr2j Rrp7a Wdr74 Lsm4 Rbbp4 Mars2
Ndufa2 Med20 Arpc4 Rpl8 Tonsl Exosc4 Eif3g Tinf2 Mrps16 Pced1b Mrps21 Fam50a Kars1 Mrpl24 Ddx27 Tbl3 Ppp2r1a Polr2l Nle1 Hmbs Spout1 Eif3i Pold2 Jak1 Uba1
Coa4 Snapc4 Alyref Banf1 Tut1 Polr1f Taf9 Wbp11 Cenpm Nubp2 Ddx55 Gpx4 Dhps Slc25a51 Vcp Mars1 Dcaf7 Armc7 Farsa Rps5 Med14 Nr0b1 Prpf8 Fdps Timm50
Ndufc2 Alg2 Cdc37 Ndufa11 Rps20 Polr3a Zbtb11 Mcm3 Chaf1b Atp6v1b2 Pde12 Gfm2 Lsm2 Dctn3 Trmt6 Sf3b3 Stat3 Rpn1 Sars2 Polr2g Noc2l Atp6v0c Cpox Mrpl57 Ankrd11
Arfrp1 Psmd6 Kif18b Rad51 Tubb5 Polr1g Ndufs7 Nubp1 Srbd1 Rpl7l1 Ndufs1 Phb2 Polrmt Mcat Sars1 Gins2 Arl2 Brap Oxa1l Ppan Pop4 Sf3b2 Sf3b4 Psmg4 Bap1
Ppp2ca H4c4 Atp5f1a Dohh Rad51d Taf1c Snrpb Sf3b5 Atp6v0b Bcs1l Aldoa Timm10 Rpusd4 Nsf Qrsl1 Bptf Eif4a1 Rnaseh2a Eif3d Rpl4 Alg1 Rpa1 Coa7 Dscc1 Pgs1
Cebpz Atxn2l Ddx47 Mrpl12 Ppp1r12a Tsen15 Nop2 Mybbp1a Rprd1b Hscb Psma7 Ect2 Slc25a5 Txnrd1 Nop56 Toe1 Chmp6 Psmd3 Srp72 Rnaseh2c Psma4 Sod1 Ddx11 Ddx56 Rps11
Tars2 Tsr2 Sf1 Fen1 Pelp1 Igbp1 Eif3b Timm29 Glrx5 Vps72 Polr2a Mrpl20 Hspa9 Cdc16 Sgo1 Abt1 Ciao1 Mtrex L3mbtl2 Rplp2 Wdr82 Sco2 Mecr Las1l Sae1
Cdipt D8Ertd738e Nars2 Cdt1 Cpsf3 Ndufa3 Eif4a3 Rrm2 Triap1 Pdcd11 Rps9 Ndufs5 Rfc5 Hsd17b10 Crnkl1 Ptcd1 Sys1 Tfcp2l1 Polr1a Ruvbl2 Slc35b2 Ndufv1 Mfn1 Atp5f1d Supt4a
Aars1 Cul1 Mrps18b Coq8b Med24 Mcm7 Nop9 Phb1 Nup85 Traip Ddx59 Sin3a Iars1 Mdm2 Carnmt1 Stoml2 Gemin5 Snapc1 Nifk Polr1c Brf1 Pop7 Mms22l Med16 Ndufb9
Thap12 Mrps26 Mrpl40 Mrpl34 Ncapg2 Hspd1 LTO1 Ppp4c Xrcc3 Chmp2a Nfs1 Tufm Ndufaf8 Rad54l2 Ints3 Nol12 Rpl34 Polr2e Slc25a28 Pou5f1 Ogdh Prelid1 Noazfp Psmb3 Aco2
Polr2c Rpf2 Atp2a2 Ilf2 Gins4 Recql4 Timm44 Cse1l Snrnp35 Tomm22 Vps25 Arcn1 Rpl14 Ndufaf5 Polr2b Psmd12 Pop5 Mis18a Pelo Mrpl28 Espl1 Med22 Lsm11 Emg1 Grwd1
Polg Pfdn2 Fars2 C1qbp Mrps24 Uxt Cdk1 Gatc Utp6 Snrnp40 Ppa2 Eif5a Rfc3 Dpagt1 Brf2 Zmat2 Psmc2 Tubgcp2 Huwe1 Dctn1 Spc25 Ilf3 H4c14 Hdac3 Rmp64
Rnf40 Pnpt1 Gmppb Ubtf Med8 Sp2 Bysl Naa20 Ndufa13 Exosc2 Nhp2 Sox2 Vars1 Pars2 Upf1 Tsfm Mrpl10 Rbm8a Cenpa Dmap1 Rcl1 Ciao3 Abcf1 Ftsj3 Fastkd1
Timm17a Orc3 Atp1a1 Ranbp2 Gpkow Slu7 Rcc1 Bop1 Zbtb35 Dctn4 Prim1 Ruvbl1 Preb Timm13 Prpf31 Osgep Hccs Psmb6 Med6 Ddx21 Brd1 Ykt6 Sec61a1 Prmt1 Mre11a
Ndufb4 Psma2 Ddx42 Mrpl52 Pes1 Atp5mf Ssrp1 Dr1 Eif6 Psmc1 Polr2d Snrpd1 Letm1 Srfbp1 Dtymk Prc1 Rtn4ip1 Vars2 Tada1 Klf5 Dhx30 Edrf1 Micos13 Clpp Rps21
Nanog Tsen34 Rack1 E2f4 Wdr46 Thoc6 Rps10 Spns1 Thoc5 Cct3 Naa38 Dph5 Prpf38b Ints9 Dad1 Ints1 Eif3a Rbbp6 Wars2 Gadd45gip1 Chd1 Csnk2b Psmc3 Uqcrc1 Lias
Mrpl49 Mbtps1 Mtg1 Ercc2 Qars1 Brca1 Ybey Trmt112 Vhl Prmt5 Supv3l1 Fanci Fancc Sdad1 Sap30bp Pa2g4 Rabggtb Fbl Xab2 Naa25 Wdr3 Ube2i Rps14 Cdk7 Cstf1
Vps29 Coq4 H3c8 Rsl24d1 Sap18 Seh1l Prpf19 Wdr55 Snrpf Pdcd7 Sf3b1 Dars2 Rplp0 Urod Napa Imp4 Sfswap Cept1 Eif1ad Zbtb8os Smc1a Psmc4 Sdhb Cars1 Gm1604b
Pisd Nol6 U2af2 Ell Psmc5 Mterf1b Gnl2 Ccnh Heatr1 Mrpl4 Mrpl53 Top2a Rnpc3 Nfyc Noc3l Mrps34 Surf6 Rabggta Snw1 Gps1 Rbm25 Med18 Rbm22 Zcchc9 Gtf2e2
Zfat Utp23 Ddx49 Ppp1r8 Ppp1cb Rrp12 Lamtor1 Eif3m Eloc Mcrs1 Nsmce4a Hcfc1 Nelfcd Vrk1 Cox18 Tma16 Mtch2 Atp5pb Mrpl23 Nsun3 Ufd1 Anapc11 Med11 Dync1i2 Krr1
Vps28 Setdb1 Atp5f1c Ndufb11 Nkap Psmc6 Fnta Ppp1r7 Xpo1 Arf1 Pwp2 Prelid3b Pfdn6 Hdac1 Cdk9 Opa1 Pola2 Dna2 Ercc4 Trim28 Ncoa3 Nploc4 Dnaaf5 Ggps1 Pigs
Psmd11 Srebf2 Cdc7 Magoh Gtf2b Exosc8 Mfn2 Nat10 Faap100 Ticrr Eif3c Txnl4b Med4 Snrnp200 Rrp1 Snrpd3 Ppm1d Phax Mdn1 Ndufs2 Lrr1 Grpel1 Nrf1 Mrps18c Psmd4
Ube2c Tubgcp3 Gemin6 Coro1c Tango6 Incenp Daxx Mcm2 Nucleolin Dph3 Rfwd3 Rangap1 Ndufb8 Fntb Noc4l Larp1 Dnaaf10 Polr2i Bcas2 Exosc9 Med10 Hinfp Dnm2 Srek1 Oxsm
Dkc1 Trmt61a Il6st Tbcb Ccdc59 Psmb1 Gpn1 Psmg3 Polr2f Smu1 Mad2l2 Iscu Actr1b Ecd Dolk Tfb1m Hnrnpl Ptpa Rpp14 Sec22b Brd4 Ndufs8 Eif2b5 Gtpbp4 Ube2m
Ndufa1 Paf1 Mettl17 Ndufaf3 Abcb7 Tmem181a Prorp Uqcc2 Tiprl Elof1 Rrm1 Wdr73 Ssh1 Actl6a Gins3 Dtl Ciao2b Rnf168 Clasrp Pik3r4 Nob1 Rpl36al Farsb Aars2 Top3a
Ddx41 Elp5 Sepsecs Pot1a Pnn Ltv1 Ccna2 Uqcc1 Txn2 Mrps6 Anp32b Mtor Rae1 Wdr77 Cenpo Hemk2 Nup205 Eprs1 Actr10 Phf5a Gtf2h2 Thg1l Gtf2a2 Lars2 Smarca4
U2af1 Chchd4 Cox15 Thoc2 Chtop Cct2 Mrps2 Pmpca Nudt21 Polr3c Gtpbp3 Gcn1 Rbfox2 Orc4 Guk1 Tcof1 Hars1 Terf1 Csnk1a1 Eif2b2 Utp15 Uqcrc2 Mtbp Utp20 Ran
Pafah1b1 Kpnb1 Dynll1 Max Dcps Mrpl51 Spc24 Ndufa8 Atp6v0d1 Pgk1 Erh Psmd7 Anapc10 Coq5 Pole Mrpl9 Ppa1 Dnajc11 Tfdp1 Rpf1 Nup155 Trappc5 Rps25 Chmp4b Znhit2
Cdc6 Tars1 Otud4 Tuba1c Kmt5b Bms1 Ncapd2 Eif4enif1 Zpr1 Srf Supt3 Pam16 Dbf4 Nmd3 Urb1 Srsf1 Ckap5 Taf5l Atp5f1b Ints5 Cct4 Zfp341 Uqcrq Rps16 Rpl18
Aurka Smc5 Tamm41 Snrnp25 Nup93 Ttc27 Gabpb1 Txndc17 Dolpp1 Mrps15 Clp1 Kat7 Get3 Ndufa5 Fancm Nxt1 Hspa14 Znhit1 Mtg2 Nsl1 Mrpl17 Pcna Mrps10 Prpf38a Plk1
Sec13 Mto1 Mtif2 Uros Pmpcb Rnmt Aurkb Ei24 Ddx52 Dbr1 Metap2 Gtf2h4 Cenatac Rictor Ddx31 Mak16 Metap1 Ctc1 Ndrg3 Rrp8 Rad1 Ccdc137 Usp5 Wdr36 Msto1
Swsap1 Rac1 Iba57 Vbp1 Pak1ip1 Ppil1 Haus5 Birc5 Impdh2 Ncbp1 Wdr12 Nfu1 Wdr75 Mrpl11 Coq2 Ehmt1 Cfap298 Dars1 Gtf3c1 Supt5 Eif4e2 Ppp6r3 N4bp1 Rnf8 Prpf3
Eif2b4 Nop16 Nrbp1 Nop10 Kansl1 Dync1h1 Polr3k Cops5 Ddx6 Cox7b Ndufs3 Rad21 Rpl37 Utp18 Zswim7 Gtf3a Med25 H2ax Mrpl39 Gfer Rgp1 Ptp4a2 Mbtps2 Mrpl37 Topbp1
Nol10 Mrps35 Isg20l2 Marchf5 Rpa2 Yars2 Ngdn Ndufb10 Polr2h Mrpl45 Cct8 Mrpl14 Thoc1 Rtel1 Mrpl42 Gtf2a1 Cd2bp2 Chtf8 Tti1 Mdm4 Aifm1 Slc35b1 Bub3 Eral1 Ankrd49
Mrpl30 Brd2 Pfn1 Mrpl18 Dph6 Acd Ccnc Ddx5 Atp5po Txnl4a Tomm40 Zwint Dnlz Gatb Zfp574 Cpsf2 Tnpo3 Smc6 Wdr5 Psma1 Cct7 Tbcd Dyrk1a Eif2b3 Nsmce3
Cox11 Psmd2 Oip5 Pnkp Rpl13a Mrpl41 Rpl32 Psma6 Lsm12 Sf3a2 Kansl3 Stx5a Slx4 Mrpl50 Cdc27 Orc5 Pcf11 Lifr Copb2 Cenpk Rbm19 Kin Tcp1 Psmb5 Atad1
Stip1 Cyc1 Slc25a19 Sart3 Wdr33 Supt16 Aasdhppt Afg3l2 Pigb Dlgap5 Eif5b Cnot11 Ccnf Tefm Usp8 Glmn Ulk3 Cltc Lars1 Zfp281 Rps15 Mau2 Nop58 Vma21 Hspe1
Ube3d Psma5 Osbp Psmd8 Srp19 Trmt10c Prpf40a Ddx24 Rtf2 Psmb7 Snrpg Sf3a1 Sec63 Hax1 Crcp Eefsec Sarnp Pigv Naca Ddx18 Smndc1 Uri1 Fdxr Gins1 Cog3
Bard1 Utp4 Gars1 Faf2 Taf1b Slc25a26 Timcc Gemin7 Gemin2 Ddx28 Ints11 Uso1 Rpl7 Snrpe Dmac2 B4galt7 Wdr24 Smarca5 Ccnq Ogt Xrn2 Polg2 Pggt1b Xrcc2 Mrps9
Firrm Cdin1 Strbp Sprtn Cdc73 Fdx2 Pih1d1 Ppox Dclre1b Vmp1 Elp1 Atrx Telo2 Aatf Mrpl3 Ctnnb1 Cdca8 Rfc1 Rars2 Naa50 Tmem126b Yju2 Mtrf1l Slc30a9 Ptcd3
Chmp1a Gemin8 Psmb2 Fancg Fzd5 Hapstr1 Ube2t Exosc5 Polr2m Ssb Socs3 Mrpl44 Trim33 Atp6v1a Pop1 Ipo5 Polr1d Apex2 Tsc2 Zfp384 Nsmce1 Pdcd2 Slc35a1 Mrps17 Haus1
Nelfa Nvl Skic8 Gtf3c5 Esf1 Dhx29 Flcn Eif3j1 Mepce Ybx1 Cnot10 Cip2a Arih1 Mad2l1 Sephs1 Hnrnpk Spdl1 Taf2 Sfi1 Aurkaip1 Mcm6 Snrpd2 Urb2 Tgif1 Med28
Haus7 Mettl16 Tmem11 Suv39h2 Pstk Cdc20 Ppil4 Htatsf1 Nf2 Isca2 Trim24 Luc7l3 Mcm3ap Rngtt Cenpn Nolc1 Dimt1 Exosc7 Eno1 Chek1 Mrps7 Kif23 Polr3b Rbm18 Nus1
Cherp Atf1 Ap2m1 Vps4b Fancd2 Skp1 Adat2 Srp68 Ddx20 Mrps11 Rbx1 Ints2 Cwc22 Atmin Skic2 Med12 Ddx51 Vps16 Fam32a Smn1 Tbca Xpo5 Pkmyt1 Rpl24 Cnot4
Mllt1 H2bc18 Elavl1 Esco2 Eif2s1 Nsun5 Ss18l2 Utf1 Aamp Wdr18 Vps35 Mrto4 Wee1 Sdha Ints15 Mphosph6 Tipin Sbds Ptpn11 Son Ndufa9 Mtrfr Cops6 Eif2s3x Tnpo1
Elac2 Sacm1l Nedd1 Ddost Mat2a Triobp Rps2 Fech Rbmx2 Mcm4 Dmac1 Snrpa1 Timm9 Cox10 Actr3 Cdc5l Uba3 Anapc1 Vps13a Pcnp Ndufaf7 Sirt1 E2f6 Rpl31 Ext2
Zfp719 Atpaf2 Tsr1 Ptbp1 Med29 Srsf7 Klf4 Mcl1 Ndufaf1 Oser1 Cox19 Cox20 Ints8 Szrd1 Cdk8 Nelfb Cma2 Nol11 Mga Rps3 Coa6 Grb2 Riok2 Ddx39b Get1
Anapc4 Trmt5 Ndufb3 Sf3a3 H4c6 Atp6v1f Utp3 Clns1a Naf1 Dctn5 Taf11 Smc4 Ctdsp2 Cdc25a Cpsf4 Kifc5b Dynlrb1 Sult2a2 Larp4 Cluh BC107364 Rab7 Bub1b Poldip2 Polr3d
Fbxo5 Pabpn1 Rtf1 Gpatch4 Cog1 Ints6 Gfm1 Slc25a3 Rcc1l Atf4 Sympk Mios Snrnp70 Yme1l1 Anapc15 Ccnk Gpn3 Mrps18a Eed Ipo7 Rad17 Anapc5 Nsmce2 Fastkd3 Ipo13
Cox5b Fancb U2surp Tsen2 Ndufab1 Hsd17b12 Sgf29 Mrps22 Timm23 Psmb4 Pgd Dhx8 Snupn Slc37a1 Wars1 Zic3 Wdr4 Uqcc6 Mphosph10 Ddx3x Trappc3 Sap130 Uqcrb Mrpl32 Snip1
Lsm10 Mrpl46 Kras Pmf1 Sinhcaf Exosc3 Babam1 Dhx36 Aprt Ppp1r11 Mrpl47 Gabpa Rps7 Elob Mybl2 Zfp335 Bcor Pold3 Dlst Ttf2 Cdan1 Ndor1 Mrpl55 BC005624 Rmdn3
Shq1 Ccdc86 Lsg1 Ppie Gar1 Racgap1 Sp1 H2ac20 Mterf1a Psmd13 Rad50 Zng1 Rbpms2 Ier2 Zfp407 Usb1 Taf1 Dhx16 Brms1 Cenpc1 Foxred1 Ebna1bp2 Wdr48 Eif4e Med17
Aqr Pdlim7 Gtf3c4 Nbn Ssu72 Ddx54 Actb Trmu Uimc1 Cstf3 Siva1 Pus3 Foxd3 Mrps5 Snap23 Txn1 Ccdc12 Elp3 Yeats4 Mcmbp Med26 Rpl18a Dld Tmx2 Dhx15
Exoc5 Eif3k Zfp114 Sdhd Zc3h8 Pi4ka Rbm34 Orc6 Bclaf1 Rrp9 Nipbl Tomm70a Dhx33 Nedd8 Vezt Fancl Taf13 Hat1 Sod2 Uqcrfs1 Ubp1 Pigk Lig3 Taf6l Bora
Npat Immt Mapre1 Slx9 Mbd3 Rnf20 Rbm28 Ncapg Nip7 Exoc3 Haus2 H3c15 Gnl1 Mrpl2 Fnbp4 Tmem267 Smarcc1 Nup42 Dctn6 Pi4kb Cox5a Rpl7a Knl1 Cdc23 Smc3
Pdpk1 Trappc4 Ndufv2 Cops4 Kti12 Rps18 Chmp3 Vapa Slc7a6os Mrps28 Trpm7 Ercc3 Fanca Ambra1 Mrps30 B3galt6 Timmdc1 Atp6v1g1 Vma22 Chchd5 Clpb Ints4 Eif2b1 Oga Nubpl
Asxl2 Utp25 Uba2 Etf1 Rnasek Ctcf Virma H2az1 Fhl3 Cox6c Gtf2h3 Elp4 Eif3j2 Celf1 Rnps1 Dnajc2 Klk1b27 Cog2 Fbxo17 Fsaf1 Zfp706 Thrap3 Pigl Taf8 Adat3
Drap1 Plrg1 Med31 Fcf1 Ppil2 Rplp1 Wdr43 Rpp38 Apex1 Chp1 Rfc2 Ssbp1 Rps19 H2ac21 Ipo9 Thoc3 Srsf10 Acvr1b Stard7 Cdc26 Dlg1 Dgcr8 Uqcrh Mlst8 Twnk
Usp34 Sos1 Atp6v1d Dnajc8 Pdhb Cep350 Srrd Mrpl58 Mrpl27 Prpf6 Copg1 Eef1a1 Oxld1 Nup160 Fasn Pno1 Psmg1 Tfip11 Cul2 Gtf3c3 D2hgdh Ttc1 Rbm42 Tubgcp5 Fdft1
Mis18bp1 Kif20b Spring1 Chchd3 Nars1 Psmd14 Zfp446 Nop14 Rbm10 Scnm1 Gpaa1 Suds3 Tsen54 Tbp Pigo Xrcc6 Eif3f Parp1 H2bc11 Lsm7 Nol9 Bud31 Sf3b6 Ppp1r10 Suz12
Ppig Maz Tox4 Naa35 Ints14 Lrpprc Prlr Rexo2 Arpp19 Taf6 Gpat4 Phf23 Ndufa6 Kif24 Otud5 Ercc6l Dnttip2 Zfp710 H2-Q6 Ercc1 Idi1 Tubd1 Morf4l2 Ska2 Rpap1
Lsm3 Tardbp Dap3 Cmtr2 Gna11 Isca1 Spast Kdm4a Topors Rbm17 Ppwd1 Srp14 Rpp21 Ubap1 Cdca5 Pole2 Mprip Banp Rps27l Uba52 Ttc4 Hypk Mad2l1bp Pin1 Bccip
Mtfmt Exoc4 Ankrd17 Nufip2 Chaf1a Tex10 Trip13 Cinp Arpc2 Usp7 Armc5 Psma3 Eif3h Nol7 Ptcd2 Ciart Exosc1 Rsl1d1 Gtf2f1 Dppa4 H2-T23 Alg14 Ext1 Pkm Hspa5
Tomm20 Ik Gtf2e1 Cwf19l2 Mrpl22 Lipt1 Slc35a2 Snrpc Cfap20 Scai Mrps25 Timm8b Rars1 Cpsf1 Rad51c Ndufb2 Nup54 Eif5 Med21 Hspa8 Kdm8 Safb Tmem70 Supt6 Srpra
Sco1 Efl1 Tpi1 Cenpi Tprkb Cdc40 Kntc1 Zbed4 Ndc80 Setd5 Gapdh Set Cox6b1 Mms19 Ube2a Pomp Utp11 Ndufb5 Cnot3 Rtraf Dpy30 Cs Serf2 Krtap22-2 Ehmt2
Eras Ipo4 Orc1 Polr1h Tubg1 Thap11 Lce1j Prim2 Supt20 Plk4 Ahcy Sec61b Ncapd3 Trim37 Fxn Zwilch Lamtor2 Amotl2 Ndufaf4 Ubl5 Zc3h4 Chd8 Nuf2 Phf20 Usp36
Mdh2 Trub2 Dnm1l Brix1 Cwc15

Cells: JM8.F6 (Embryonic Stem Cell Line)
Setup: Timecourse, 14 Days
Phenotype: cell proliferation
